Organism: Rattus norvegicus
Source: Enrichr library DrugMatrix
Set type: genes differentially expressed in rat or human cells and tissues after a compound
Resource: https://ntp.niehs.nih.gov/drugmatrix/

Up-regulated or higher (291):
Copz1, Cd63, Mrpl18, Lrp1, Kmt2e, Nr2f2, Ybx1, Tacr1, Klf9, Mtdh, Ca3, Lrp6, Vcan, Clcc1, Eif3a, Sln, Igfbp3, Mknk1, Hrg, Gda, Stt3b, Klf4, Csrp1, Immt, Zfp36l1,
Wdfy1, Tmed7, Dapk1, Pecr, Ahdc1, Dpp7, Dyrk2, Sert1, Msl2, Fyttd1, Ehd4, Ttc28, Ghdc, Nfib, Spon1, Rtn4, Hmox1, Sytl2, Ldb3, Mrps5, Desi2, Psmc5, Clp1, Flna, Rbms3,
Samm50, Txlnb, Slc4a4, Ccn3, Fmo1, Pdk4, Prph, Zbtb7a, Gnao1, Pmp22, S100a4, Ssb, Ccnd2, Ppp1r18, Adgre5, Pdpk1, Rraga, Mgat3, Lamp2, Fhl1, Rho, Pi16, Inhbe, Rpl23, Bmpr2,
Creg1, Cdh13, Nf1, Qki, Sertad2, Jmjd1c, Anxa1, Rpl10, Rhoa, Laptm4b, Dram2, Bgn, Casq2, Igfbp5, Trrap, Cidea, Plcd1, Pum1, Cipc, Chd4, Tmem80, Gpx8, Maf, Magt1, Ybx3,
Rarres2, Pth2r, Gpr21, Lman1, Klf6, Sparcl1, Xirp1, Mxd4, Ltbp4, Nudt4, Mfap5, Ednrb, Rpsa, Ccnt2, Ddx6, Cdk19, Vwf, Irf2bpl, Banf1, Med1, Fbln5, Cpne3, Gapvd1, Mrps7, Camk2g,
Srrm2, Anp32a, Abi3bp, Tnni3, Gpcpd1, Cacna2d1, Ube2g1, Map1b, Gpx3, Tpm2, Rpp14, Postn, Mmp2, Zdhhc20, Map3k12, Myh11, Rbm25l1, Cnn1, Cavin1, Oxr1, Enpp2, Galnt2, Rps19, Snw1, Wbp1l,
Loxl2, Ddx24, Sparc, Tcf4, Pdia3, Add3, Psmd4, Msln, Akr1b1, Tagln, Gpatch8, Dkk3, Atp2b1, Hspb7, Txnip, Palm2akap2, Lmod2, Mylk3, Chst10, Cdc42, Itgb1, Wdr37, Mlip, Selenow, Glod5,
Kcnj5, LOC100125365, Ptgis, Col5a1, Nnat, Col4a5, Gsta3, Pcmtd2, Fitm2, Fgl2, Pabir1, Mef2a, Plpp3, Ucp1, Camk2n1, Hip1, Mapk6, Pdlim5, Csde1, Sfpq, Kcnk3, Hspa8, Selenop, Nptxr, Txn1,
Pck1, Eln, Clu, Mpp1, Lypla2, Paics, Sncg, Dst, Rcn3, Bcr, Acsl1, Mrpl45, Dgat2, Arhgef12, Baat, Timp2, Hspa4, Cblb, Lsm5, Adora3, Apoe, Alcam, Stard10, Pnpla2, Clic2,
Bach1, Scn7a, Tor1aip1, Clcn1, Itm2c, Scn4a, Pgap2, Pgap6, Vim, Arid1b, Dcn, Zeb1, Fasn, P4ha1, Mrpl43, Capn15, Nt5e, Mgp, Abcc1, Pdlim3, Itga8, Kank1, Glul, Cisd2, Cxxc5,
Rnf10, Tsc22d4, Wbp2, Cdo1, Sppl2a, Ppp3ca, Mgst1, Cd47, Acta2, Eps8, Sars1, Stat3, Ubl3, Nlgn2, Cpd, Popdc2, Trio, Rnase4, Col1a1, Rps11, Tmed9, Dusp7, Igfbp6, Vps51, Ak3,
Myo9b, Cnot8, Gstp1, Pts, Ikzf5, Wipf1, Ppp4r3a, Erg, Secisbp2l, Hmga2, Usp2, Ccdc80, Aoc3, Arf4, Pxmp4, Herpud1

Down-regulated or lower (308):
Pacsin2, Pgam1, Tubb4b, Slc12a7, Atp5mf, Bpnt1, Ndufa10l1, Tnni3k, Urod, Cmbl, Rbpms2, Slc16a1, Myl3, Cs, Mrfap1, Hspb8, Ppp1r14c, Pdlim1, Pla2g5, Ndufaf8, Timm17a, Ldhb, Mtus1, Rpl29, Ciapin1,
Pcca, Sgcb, Ndufs7, Prps1, Ap1s2, Slc35f5, Coa5, Man1c1, Emc2, C20h6orf136, Mims1, Psma2, Suclg1, Fhl2, Cpt1b, Pdk1, Atp6v0e2, Atp5f1c, Mrpl42, Acadm, Churc1, Ibsp, Alas1, Iqsec2, Ivd,
Eef2, Ankrd10, Mavs, Grpel1, Msl3, Tmem126a, Babam2, Vdac3, LOC685548, Rtl8a, Ywhah, Tmem82, Slc4a1ap, Miga2, Tcea3, Mrps9, Asb8, Smpd1, Bsg, Mmp15, Rnf7, Cox14, Scp2, Mrps16, Cycs,
Rhot1, Sod2, Hmgn3, Vegfa, Nexn, Ola1, Mrps35, Ndufa3, Sirt5, Atp5pb, Rrm1, Mdh2, Ramp2, Uqcrh, Phpt1, Acadl, Cr1l, Nisch, Ppp1cb, Tpm1, Bckdhb, Ppfibp1, Hnrnpk, Ptpn11, Cryab,
Pkp2, Wdr13, Eci3, Lrpprc, Atp5f1d, Raly, Ntmt1, Mrps25, Phb2, Spink8, Rack1, Hacd1, Cox5a, Rps3a, Acaa2, Psmb3, Ndufa5, Acads, Itga7, Hhatl, Rcan2, Mybpc3, Atp5mc1, Cox7b, Prdx2,
Adprhl1, Il2rg, Stard7, Vdac2, Acadvl, Sdhb, Psma1, Atp5f1a, C1qbp, Tomm22, Vegfb, Coq10a, Tgm2, Tmem256, Rps6, Inha, Pyroxd2, Trak2, Idh3g, RGD1565889, Sdhd, Strn4, Ndufb10, Cav1, Schip1,
Phldb1, Rps15, Acat1, Cops9, Sub1, Timm10, Echs1, Ndufb7, Wdr83os, Egln3, Map2k1, Gadd45a, Uqcrc2, Alkbh3, Tbca, Smim7, Hprt1, Depp1, Ndufb5, Ldhal1, Plcg1, Nnt, Lamtor1, Mrpl28, Gpc1,
Fbxw5, Mrps24, Ugp2, Nme2, Smyd2, Hadhb, Ndufb11, Psme1, Ndrg4, Mrpl17, Ctbp1, Oxa1l, Mdh1, Ldha, Rpl32, Mcrip2, Sh3bgr, Egln1, Cox8b, Mcee, Snx3, Cox6a2, Bri3, Retreg1, Shank3,
Isca1, Ptp4a3, Dhrs11, Ppa1, Mrps23, Hcfc1r1, Ints13, Gfm1, Cdv3l1, Timm21, Micos10, Slain2, Obscn, Crat, Coq7, Ndufb8, Lix1l, Afg3l2, Tagln2, Atp5mc3, Luc7l2, Arhgap21, Fth1, Acta1, Clpx,
Akr1a1, Gja1, Araf, Tfrc, Hspe1, LOC690109, Coq3, Tmem65, Sdcbp, Rangrf, Arid2, Trim72, Dlat, Tpt1, Slc38a2, Ptgr2, Cox18, Slc25a3, Chpt1, Agrn, Hk1, Pln, Hspb6, Ndufv2, Cd36,
Gnb1, Plpp7, Ltap1, Akt1, Penk, Ppif, Guk1, Dmac1, Ptcd3, Col4a1, Mpc1, Snrnp27, Fmc1, Agl, Atp5mc2, Tmem38a, Psmb7, Cisd1, Pacc1, Nap1l4, Pde4dip, Ehd1, Kmt2b, Dsp, Bag3,
Macrod1, Fblim1, Psma6, Ckm, Tle5, Mrps30, Myh9, Acot13, Dnajc15, Calm2, Maf1, Pole4, Smad5, Dusp3, Mrps14, Mtx2, Chchd3, Cd74, Tmem14c, Hadh, Fh, Dennd5a, Cox10, Ca14, Rrad,
Bola3, Kgd4, Pgk1, Atp5po, Nrep, Actn2, Dhrs7c, Tspan12

Gene set: Bromisovalum-250 mg/kg in Corn Oil-Rat-Heart-1d
